# SLC12A6

Organism: Homo sapiens
Source: CM4AI KOLF21J CRISPRi Gene Perturbation Atlas, Harmonizome

Up-regulated genes (228):
GABBR2, MIPOL1, HAO2, TAS2R10, CIROZ, FCER1G, SLC5A9, CHRD, MINDY4B, ZBTB16, NPY2R, APOH, FBXO48, EDN3, KLHL35, GUCY2F, EBP, DOCK6, RAX2, MRS2, PPIE, GATD1, RAB9B, CLDN24, SDSL,
PLCB2, PIK3C2G, TXNDC8, XK, NRG2, ACTG2, SHBG, LTC4S, TTI2, GRAPL, KIAA1210, PDE6G, SMIM36, PCID2, WIZ, RMP24, MGRN1, ADAMTS18, C1QTNF12, MAPK15, SPDEF, SLC22A25, JAML, GC, TPPP2,
RASSF10, ETV2, GLT1D1, DES, PTGFR, CSF3R, FAM186A, RDH8, DIDO1, LMX1A, TAS2R19, GP1BB, DHRS1, ACADM, P2RX2, CX3CL1, MPZL2, TMEM238L, CHTF8, PROB1, GPR6, PKP1, SLC5A8, SCNN1B, RARRES1,
ACP4, CLEC7A, PNOC, ST18, APOBEC4, LITAFD, NPB, DDN, SFTPB, CARNS1, AVPR1A, ABCA10, POLD1, SQOR, STK10, CDC20B, DNAAF8, CATSPER1, CFAP47, NXPH3, YPEL2, NTRK2, LCT, AMELX, TGM6,
CATSPERH, KLHL41, ACY3, CBLIF, B3GNT8, PTGER1, TCN1, SPATA9, DSC1, TRIM52, GNGT2, DDX4, GPR61, DERA, ROM1, ABCG8, GCM1, LGALS7B, HLA-G, SFXN1, SLC22A8, CD160, GBX1, HMBOX1, NAA40,
SMIM38, TAFA1, AUTS2, CD300A, PRTN3, GNA15, GIPC3, SAPCD1, PGC, SLC25A31, GZMA, NLRP1, CILK1, ETV7, COX4I2, MFSD6L, KASH5, IDI1, CAD, GAPT, GIMAP2, NHLRC1, PCDHGB1, EARS2, ADCY2,
DCLK3, MAST4, CHRNB3, DEDD, UCKL1, ZNF843, SH3BP1, FAM107A, RGS7, PRSS38, UNC93A, DGAT2L6, FRA10AC1, BIRC7, TGM2, HEMGN, ADAP2, APOA1, SLC17A8, EXOC1L, VXN, GDA, DGKI, RSPH14, FANCC,
TRIM14, OR2AG1, MYH6, ZCCHC7, NLRP7, CATSPER4, ZNF784, MRPS2, USP44, FANCI, IARS1, NPPA, GIMAP8, TMPRSS11D, CCDC38, F7, GCGR, GSDMA, NKAPL, HSPA6, EEIG2, EPCIP, ANKFN1, PCDHGA12, CAMSAP1,
PADI1, SLC4A3, KYNU, EPHB6, IL17REL, SPINK13, FXYD3, CES4A, DACH1, SPMIP10, COQ3, IL32, GATA4, COCH, CD226, BMP8A, ENPP6, CCR3, LBP, GPR37L1, F11, PUF60, TSPAN19, ALDH1A2, URM1,
LRIT2, F5, ASDURF
